Organism: Rattus norvegicus
Source: Enrichr library TG GATES 2020 (part 2 of 2)
Set type: genes differentially expressed in rat or human cells and tissues after a compound
Resource: https://toxico.nibiohn.go.jp/english/

Genes, continued:
Mpzl2, Mrc1, Mreg, Mrm3, Mrnip, Mrpl10, Mrpl18, Mrpl20, Mrpl34, Mrpl40, Mrpl47, Mrpl51, Mrpl55, Mrps11, Mrps15, Mrps2, Mrps23, Mrps33, Mrtfa, Mrto4, Msantd2, Msh2, Msi2, Msl3, Msmo1,
E2f2, Mt2, Mtap, Mtch1, Mtch2, MTERF1A, Mtf1, Mtf2, Mtfmt, Mtfr1l, Mtg2, Mthfs, Mthfsd, Mtmr3, Mtmr4, Mtmr6, Mtmr9, Mtor, Mtpn, Mtr, Mtss1, Mttp, Mturn, Mtus1, Mvp,
Mxd1, Mxd4, Mxi1, Mybbp1a, Myc, Mycbp, Mycbp2, Mycn, Myd88, Myl12b, Myl4, Mylip, Mylk, Myo1d, Myo5a, Myo6, Myorg, Mysm1, N4bp1, N4bp2l2, Naa15, Naa16, Naa25, Naa30, Naa60,
Nab1, Nab2, Nabp1, Nabp2, Nacc2, Nadk, Nadk2, Naglu, Nagpa, Naif1, Nampt, Nans, Nap1l1, Nap1l5, Nasp, Nat2, Nat8f4, Nav2, Naxe, Nbeal2, Ncapd2, Ncapg2, Ncaph2, Ncbp1, Ncbp3,
Ncdn, Nceh1, Nckap1, Ncln, Ncoa1, Ncoa5, Ncoa7, Ndc1, Ndel1, Ndfip2, Ndrg2, Ndst1, Ndst2, Ndufaf1, Ndufaf4, Ndufb10, Ndufv3, Nectin1, Nectin2, Nectin3, Nedd4l, Nedd9, Nek1, Nek4, Nek6,
Nek7, Nemf, Net1, Neurl1, Neurl3, Neurl4, Nf2, Nfat5, Nfatc1, Nfe2l2, Nfia, Nfil3, Nfix, Nfkb1, Nfkb2, Nfkbia, Nfkbib, Nfkbid, Nfkbiz, Nfrkb, Nfya, Nfyb, Nfyc, Ngdn, Nherf1,
Nherf2, Nhlrc2, Nhlrc3, Niban2, Nicn1, Nid1, Nif3l1, Nifk, Nip7, Nipal2, Nipbl, Nipsnap1, Nit1, Nkiras1, Ttf1, Nle1, Nln, Nlrc5, Nlrx1, Nmd3, Nme2, Nme7, Nmral1, Nmrk1, Nnt,
Nob1, Noc2l, Noc4l, Noct, Nod1, Nol10, Nol11, Nol12, Nol8, Nol9, Nolc1, Nop14, Nop56, Nop58, Nop9, Nopchap1, Nostrin, Notch1, Npat, Slc66a1, Slc66a2, Npepl1, Npr1, Nr1d2, Nr1h2,
Nr1h3, Nr1h4, Nr2c2ap, Nr2f2, Nr2f6, Nr3c1, Nr4a1, Nr4a2, Nr4a3, Nr5a2, Nrarp, Nrbp1, Nrbp2, Nrdc, Nrf1, Nrg1, Nrip1, Nrip3, Nrp1, Nrros, Nsd3, Nsmce3, Nsrp1, Nsun4, Nt5dc1,
Nt5e, Ntan1, Nthl1, Ntmt1, Ntng1, Ntpcr, Nubp2, Nubpl, Nucb1, Nucb2, Nudcd2, Nudcd3, Nudt12, Nudt15, Nudt16, Nudt18, Nudt2, Nudt3, Nudt4, Nudt5, Nufip1, Nufip2, Numa1, Nup153, Nup210,
Nup35, Nup54, Nup58, Nup62, Nup98, Nus1, Nvl, Nxf1, Nxpe2, Nxt2, Oaf, Oard1, Oasl2, Oaz2, Obi1, Ocel1, Ociad2, Ocln, Ocrl, Odc1, Odr4, Oga, Ogg1, Ogt, Olfml2a,
Olfml3, Olr1, Oma1, Onecut2, Oplah, Optn, Orc2, Orc3, Orc4, Orc6, Orm1, Omd, Ormdl2, Os9, Osbpl11, Osbpl1a, Osbpl2, Osbpl7, Osbpl8, Osbpl9, Oser1, Osgin1, Osgin2, Osm, Ost4, Ostm1,
Ostn, Otub2, Otud1, Otud7b, Oxld1, Oxnad1, Oxsr1, P3h1, P4ha1, P4hb, Pa2g4, Pabir1, Pabpc1l2a, Pabpn1, Pacsin2, Pafah1b2, Pagr1, Paip2b, Pak1ip1, Pak4, Palm2akap2, Pals1, Pals2, Pank1, Pank4,
Panx1, Papola, Papolg, Papss1, Pard3, Pard6b, Parg, Parp14, Parp16, Parp4, Parp6, Parp9, Patj, Patl1, Pawr, Pax6, Paxbp1, Pbdc1, Pbrm1, Pbx2, Pbxip1, Pcbp1, Pcbp2, Pcbp4, Pcdh17,
Pcdh18, Pcdh20, Pcf11, Pcgf1, Pcgf5, Pcm1, Pcmtd1, Pcmtd2, Pcna, Pcnx3, Pcnx4, Pcsk5, Pcsk6, Pcsk7, Pcsk9, Pctp, Pcyox1, Pdcd2, Pdcd2l, Pdcd4, Pde10a, Pde2a, Pde3b, Pde4b, Pde4d,
Pde4dip, Pde6d, Pde7a, Pde8a, Pdf, Pdgfc, Pdgfrl, Pdha1, Pdia6, Pdk1, Pdk2, Pdk4, Pdlim1, Pdlim5, Pdlim7, Pdp1, Pdp2, Pdrg1, Pdxdc1, Pdzd11, Pdzd8, Pdzk1ip1, Pear1, Pecam1, Peli1,
Peli2, Pelo, Pepd, Per1, Per2, Perp, Pes1, Pex13, Pex19, Pex39, Pex5l, Pfdn6, Pfkfb1, Pfkfb3, Pfkl, Pgam5, Pgap2, Pggt1b, Pglyrp1, Pgm2l1, Pgp, Pgrmc1, Pgrmc2, Pgs1, Phactr1,
Phactr4, Phc2, Pheta1, Phf14, Phf21a, Phf23, Phf3, Phf7, Phf8, Phkb, Phlda1, Phlda2, Phldb2, Phldb3, Phospho2, Phrf1, Phtf1, Phtf2, Pi4k2a, Pias1, Pias2, Picalm, Pick1, Piezo1, Pigc,
Pigk, Pigp, Pigq, Pigt, Pigx, Pigy, Pigz, Pik3ap1, Pik3c2g, Pik3r1, Pik3r2, Pik3r3, Pikfyve, Pim1, Pim3, Pink1, Pinx1, Pip4k2b, Pip4p2, Pip5k1a, Pip5k1c, Pira2, Pisd, Pitpna, Pitpnm1,
Pitpnm2, Pitrm1, Pja2, Pkig, Pkn1, Pkn2, Pkp2, Pla1a, Pla2g12a, Pla2g15, Plau, Plaur, Plbd2, Plcl1, Plcxd2, Pld3, Pld4, Plek, Plekha1, Plekha3, Plekha5, Plekha8, Plekhb1, Plekhb2, Plekhf1,
Plekhg2, Plgrkt, Plin2, Plin3, Plk2, Plk3, Plk4, Plod2, Plpp2, Plpp6, Plrg1, Pls3, Plscr1, Plxdc1, Plxna1, Plxna2, Plxnb1, Plxnb2, Plxnd1, Pm20d2, Pmm1, Pmp22, Pms1, Pnkd, Pnn,
Pno1, Pnpla3, Pnrc1, Pnrc2, Poc1b, Podxl, Poglut1, Poglut3, Pogz, Polb, Pold2, Pold4, Poldip2, Polg, Poll, Polr1a, Polr1c, Polr1e, Polr1f, Polr1g, Polr1h, Polr2a, Polr2f, Polr2m, Polr3a,
Polr3c, Polr3d, Polr3g, Polr3h, Pom121, Pomgnt1, Pomgnt2, Pomk, Pomt1, Pon2, Popdc2, Pot1, Poteml2, Pou2f1, Ppan, Ppard, Pparg, Ppargc1a, Ppargc1b, Ppat, Ppcdc, Ppcs, Ppfibp2, Ppib, Ppig,
Ppil1, Ppil3, Ppil4, Ppl, Ppm1b, Ppm1d, Ppm1f, Ppm1h, Ppm1k, Ppm1l, Ppox, Ppp1r10, Ppp1r12a, Ppp1r13b, Ppp1r15a, Ppp1r15b, Ppp1r16a, Ppp1r18, Ppp1r2, Ppp1r26, Ppp1r3b, Ppp1r3d, Ppp2ca, Ppp2r1b, Ppp2r2a,
Ppp2r2d, Ppp2r3b, Ppp2r5a, Ppp2r5e, Ppp4r2, Ppp4r3a, Ppp6r2, Pprc1, Ppt1, Ppt2, Pptc7, Ppwd1, Pradc1, Praf2, Prcd, Prcp, Prdm1, Prdm2, Prelid1, Prelp, Prepl, Prickle2, Prickle3, Prkaa1, Prkaa2,
Prkab2, Prkaca, Prkacb, Prkcb, Prkch, Prkci, Prkcsh, Prkcz, Prkd2, Prkdc, Prkrip1, Prmt2, Prmt2ip, Proc, Procr, Prodh1, Prodh2, Prorsd1, Prox1, Prpf3, Prpf38a, Prpf38b, Prpf39, Prpf40a, Prpf4b,
Prps2, Prpsap2, Prr14, Prrc2a, Prrc2b, Prss22, PRSS43, Prune2, Prxl2a, Prxl2b, Prxl2c, Psat1, Psd3, Psip1, Psmd10, Psmd12, Pspc1, Psph, Pstk, Ptafr, Ptbp1, Ptbp2, Ptdss1, Ptdss2, Pten, Tep1,
Ptger3, Ptgfrn, Ptgis, Ptgr1, Ptgr2, Ptgr3, Ptgs1, Ptgs2, Pth1r, Ptk2, Ptp4a2, Ptpa, Ptpmt1, Ptpn1, Ptpn12, Ptpn2, Ptpn21, Ptpn4, Ptpra, Ptprb, Ptprc, Ptprd, Ptprf, Ptpro, Ptprs,
Ptrh2, Pts, Pttg1ip, Pum1, Pum2, Purg, Pus3, Pvr, Pwwp2a, Pwwp3b, Pxdn, Pxn, Pxylp1, Qng1, R3hcc1l, R3hdm2, Rab10, Rab11fip1, Rab11fip4, Rab11fip5, Rab12, Rab20, Rab21, Rab22a, Rab24,
Rab29, Rab2a, Rab30, Rab31, Rab32, Rab33b, Rab34, Rab3d, Rab3gap1, Rab3gap2, Rab3ip, Rab40b, Rab4a, Rab5b, Rab5c, Rab8b, Rabgef1, Rabggta, Rabggtb, Rabl2, Rabl6, Rad17, Rad18, Rad51c, Rai14,
Ralbp1, Ralgapb, Ralgds, Ramp2, Ranbp2, Ranbp6, Rap1b, Rap1gds1, Rapgef2, Rapgef5, Raph1, Rarb, Rarres1, Rars1, Rasal2, Rasd1, Rasgef1b, Rasgrp3, Rasip1, Rasl10a, Rasl11b, Rassf1, Rassf4, Rassf5, Rassf8,
Rb1cc1, Rbak, Rbbp6, Rbbp8, Rbbp9, Rbck1, Rbis, Rbl2, Rbm10, Rbm15, Rbm15b, Rbm18, Rbm25, Rbm26, Rbm27, Rbm28, Rbm34, Rbm47, Rbm4b, Rbm5, Rbm6, Rbm7, Rbm8a, Rbms1, Rbpj,
Rbpms, Rbpms2, Rbsn, Rc3h1, Rcan1, Rcan2, Rcbtb1, Rcbtb2, Rchy1, Rcl1, Rcn1, Rcor3, Rdh10, Rdh11, Rdh5, Rdh7, Rdx, Recql5, Reep1, Reep3, Reep4, Reep5, Reep6, Rela, Relb,
Relch, Rell1, Reln, Rem2, Reps1, Reps2, Rer1, Rere, Resf1, Retreg1, Retreg2, Retreg3, Rev1, Rev3l, Rex1bd, Rexo1, Rexo2, Rffl, Rft1, Rfx1, Rfx5, Rfx7, RGD1308143, RGD1559600, Rgp1,
Rgs16, Rgs2, Rgs3, Rgs4, Rhbdd1, Rhbdf1, Rhbdf2, Rhob, Rhoc, Rhoh, Rhoj, Rictor, Rida, Rif1, Rilpl2, Rimoc1, Rin2, Rin3, Rint1, Riok1, Riok2, Riok3, Riox1, Ripk1, Ripk2,
Ripk4, Rlf, Rnaseh2a, Rnaseh2b, Rnasel, Rnd1, Rnd2, Rnd3, Rnf111, Rnf113a2, Rnf122, Rnf125, Rnf126, Rnf128, Rnf13, Rnf138, Rnf139, Rnf141, Rnf144a, Rnf144b, Rnf146, Rnf149, Rnf169, Rnf170, Rnf182,
Rnf187, Rnf19a, Rnf213, Rnf217, Rnf25, Rnf26, Rnf38, Rnf39, Rnf4, Rnf41, Rnf5, Rnf6, Rnft1, Rngtt, Rnpc3, Rnpepl1, Rnps1, Rock2, Rora, Rpa1, Rpap2, Rpe, Rpf2, Rpl26l1, Rpl7,
Rpl7l1, Rpp14, Rpp25l, Rps27l, Rps6ka3, Rps6ka4, Rptor, Rad1, Rras2, Rreb1, Rrp1, Rrp12, Rrp15, Rrp1b, Rrp7a, Rrp8, Rrp9, Rrs1, Rsbn1, Rsf1, Rspry1, Rsrc2, Rsrp1, RT1-Ba, Rt1-ec2,
RT1-N3, RT1-S3, RT1-T24-4, Rtel1, Rtl6, Rtn4, Rtp3, Rubcn, Runx1, Runx3, Rusf1, Rxra, Rxrg, Rybp, RYK-PS1, S100a10, S100a13, S100a4, S100a8, S100a9, S1pr2, S1pr3, Saal1, Sack1h, Safb,
Sall1, Samd9l2, Samm50, Samsn1, Sap130, Sap30l, Sar1b, Sardh, Sart3, Sat2, Satb1, Sbf1, Sbno2, Sc5d, Scaf11, Scaf4, Scaf8, Scamp4, Scap, Scarb1, Scarb2, Sccpdh, Scd, Scoc, Scpep1,
SCPRO2, Scrib, Scyl2, Scyl3, Sdad1, Sdc1, Sdc2, Sdc4, Sde2, Sdf2l1, Sdf4, Sdha, Sdhaf2, Sdhd, Sdr39u1, Sdr42e1, Sds, Sdsl, Sec11c, Sec16b, Sec22b, Sec23b, Sec24b, Sec61a1, Sec63,
Secisbp2, Secisbp2l, Sectm1b, Sel1l, Sele, Selenoi, Selenom, Selenon, Selenop, Selenos, Selenow, Selp, Sema4a, Sema4b, Sema4g, Sema6a, Sema6b, Sema6d, Senp1, Senp2, Senp3, Sephs1, Serf1, Serinc5, Serp1,
Serpinb9, Serpine1, Serpinh1, Sertad1, Sertad2, Sertad3, Sesn1, Sesn2, Sestd1, Setd2, Setd5, Setx, Sez6, Sf1, Sf3a1, Sf3b1, Sf3b3, Sfpq, Sfswap, Sft2d2, Psap, Sfxn1, Sfxn5, Sgf29, Sgk3,
Sgms1, Sgpl1, Sgsm2, Sh2b2, Sh2b3, Sh2d4a, Sh3bgrl, Sh3bgrl2, Sh3bgrl3, Sh3bp4, Sh3bp5l, Sh3d19, Sh3glb2, Sh3tc1, Shank2, Sharpin, Shb, She, Shisa3, Shisa5, Shld2, Shmt2, Shroom1, Shroom2, Shroom3,
Siae, Siah1, Siah2, Sigirr, Sik1, Sik3, Simc1, Sin3a, Sin3b, Siral1, Sirt2, Sirt3, Six5, Skic2, Skida1, Skil, Slc10a2, Slc10a7, Slc11a2, Slc12a4, Slc12a7, Slc15a3, Slc16a1, Slc16a12, Slc16a3,
Slc16a6, Slc16a7, Slc17a2, Slc17a5, Slc18a1, Slc18b1, Mtx1, Slc19a2, Slc1a2, Slc1a4, Slc1a5, Slc20a1, Slc20a2, Slc22a1, Slc22a17, Slc22a23, Slc22a30, Slc22a4, Slc22a5, Slc22a7, Slc22a8, Slc23a2, Slc25a10, Slc25a11, Slc25a15,
Slc25a16, Slc25a23, Slc25a24, Slc25a25, Slc25a29, Slc25a32, Slc25a33, Slc25a36, Slc25a39, Slc25a45, Slc25a48, Slc26a1, Slc27a1, Slc29a3, Slc2a1, Slc2a13, Slc2a5, Slc2a6, Slc2a8, Slc30a1, Slc30a4, Slc30a5, Slc30a7, Slc30a9, Slc31a1,
Slc31a2, Slc33a1, Slc33a2, Slc34a2, Slc35a1, Slc35a3, Slc35a4, Slc35a5, Slc35b2, Slc35b4, Slc35c1, Slc35d2, Slc35e3, Slc35f5, Slc35f6, Slc37a1, Slc37a4, Slc38a10, Slc38a2, Slc38a3, Slc38a7, Slc38a9, SLC39A1-PS, Slc39a10, Slc39a11,
Slc39a13, Slc39a3, Slc39a4, Slc39a7, Slc39a8, Slc3a1, Slc40a1, Ca1, Slc41a1, Slc41a2, Slc41a3, Slc43a1, Slc43a2, Slc44a1, Slc44a2, Slc45a3, Slc45a4, Slc46a1, Slc46a3, Slc48a1, Slc49a4, Slc4a2, Slc5a3, Slc5a6, Slc60a2a, Slc67a2,
Slc68a1, Slc6a12, Slc6a6, Slc6a9, Slc7a2, Slc7a6os, Slc8a1, Slc9a6, Slc9d1, Slco1a1, Slco1a4, Slco2a1, Slf2, Slfn2, Slk, Slx4ip, Smad1, Smad5, Smad6, Smad7, Smarca5, Smarcad1, Smarcal1, Smc3, Smc5,
Smg6, Smg8, Smim1, Smim12, Smim15, Smim24, Smim26, Smim29, Smim3, Smn1, Smndc1, Smo, Smoc1, Smpd3, Smpdl3a, SMS-PS, Smtn, Smyd2, Smyd4, Snapc1, Snapc2, Snapc3, Snapc5, Snrnp40, Snrnp48,
Snrpa1, Snrpd1, Snx10, Snx11, Snx15, Snx16, Snx17, Snx18, Snx19, Snx25, Snx27, Snx4, Snx6, Snx8, Soat1, Socs1, Socs2, Socs3, Socs5, Sod2, Sod3, Sorbs2, Sorbs3, Sort1, Sos1,
Sowahb, Sowahc, Sox13, Sox18, Sox4, Sox7, Sp140, Sp2, Spa17, Sparc, Spart, Spata13, Spata2L, Spata7, Spg21, Sphk1, Spidr, Spindoc, Spink1, Spop, Sppl2a, Spring1, Sprtn, Spry1, Spry2,
Spry4, Spsb1, Spsb3, Spsb4, Sptan1, Sptbn1, Sptbn2, Sptlc2, Sptssa, Sqle, Srd5a3, Add1, Srek1, Srf, Srfbp1, Srgn, Sri, Srp54a, Srrd, Srrm1, Srrm2, Srsf1, Srsf10, Srsf11, Srsf2,
Srsf4, Srsf5, Srsf6, Srxn1, Ssr1, Ssr2, Ssr3, Ssr4, Ssu72, Ssx2ip, St3gal2, St3gal5, St6gal1, St6galnac4, St6galnac6, St8sia3, Stab1, Stab2, Stap2, Stard3, Stard3nl, Stard8, Stat3, Stat5b, Stau2,
Stbd1, Steap2, Steap3, Steap4, Steep1, Stfa2l2, Stim1, Stim2, Stimate, Stip1, Stk16, Stk17b, Stk24, Stk25, Stk35, Stk4, Ston2, Stra6l, Stradb, Strbp, Strip1, Strn3, Strn4, Stt3a, Stt3b,
Stx11, Stx18, Stx4, Stx5, Stx6, Stxbp6, Suclg2, Suco, Sugp2, Sulf2, Sult1c2a, Sumf1, Sumf2, Sumo2, Sun1, Sun2, Suox, SUPT16, Supt20h, Surf6, Suv39h2, Svbp, Swsap1, Swt1, Syf2,
Syncrip, Syne1, Syngr1, Synj1, Synpo, Synpo2, Synrg, Sys1, Tab3, Tacc2, Tada1, Taf1, Taf13, Taf1b, Taf1c, Taf1d, Taf2, Taf4b, Taf5, Tagap, Tagln, Tagln2, Taldo1, Tamm41, Tank,
Taok3, Tap1, Tardbp, Tars1, Tars2, Tasor, Tatdn2, Tatdn3, Tax1bp3, Tbc1d1, Tbc1d10a, Tbc1d10b, Tbc1d14, Tbc1d23, Tbc1d25, Tbc1d31, Tbc1d8, Tbc1d9, Tbc1d9b, Tbk1, Tbkbp1, Tbl1x, Tbl1xr1, Tbl2, Tbp,
Tc2n, Tcaim, Tcea3, Tcerg1, Tcf12, Tcf19, Tcf21, Tcf25, Tcf7l2, Tcn2, Tcp11l1, Tdg, Tdo2, Tead1, Tead3, Tec, Tef, Tefm, Tek, Tekt1, Tepsin, Terf1, Terf2, Tesk2, Tet2,
Tet3, Tex10, Tex2, Tex264, Tex30, Tfb1m, Tfb2m, Tfcp2l1, Tfdp2, Tfe3, Tfec, Tfip11, Tfpi, Tfpi2, Tfpt, Tfr2, Tfrc, Tgfa, Tgfb3, Tgfbr1, Tgfbr2, Tgif1, TGIF2LX1, Tgm1, Tgoln2,
Thap11, Thap7, Thbd, Thg1l, Thnsl1, Thoc1, Thoc2, Thoc5, Thrap3, Thsd4, Thtpa, Thumpd1, Thyn1, Tial1, Tie1, Tifa, Tifab, Timeless, Timm13, Timm21, Timm29, Timm8a1, Timmdc1, Timp1, Timp2,
Tinagl1, Tiparp, Tiprl, Tirap, Tjap1, Tjp3, Tkfc, Tlcd4, Tle3, Tle4, Tle5, Tlk2, Tln1, Tlnrd1, Tlr2, Tm2d2, Tm6sf1, Tm7sf3, Tm9sf3, Tma16, Tmbim6, Tmbim7, Tmcc1, Tmcc2, Tmcc3,
Tmco1, Tmed10, Tmed3, Tmed4, Tmed7, Tmed9, Tmem106b, Tmem106c, Tmem109, Tmem11, Tmem120a, Tmem123, Tmem126b, Tmem127, Tmem134, Tmem141, Tmem147, Tmem150c, Tmem160, Tmem164, Tmem17, Tmem176a, Tmem176b, Tmem184b, Tmem184c,
Tmem185b, Tmem203, Tmem204, Tmem208, Tmem216, Tmem218, Tmem219, Tmem222, Tmem223, Tmem234, Tmem238, Tmem245, Tmem248, Tmem250, Tmem258, Tmem263, Tmem268, Tmem33, Tmem38b, Tmem39a, Tmem41a, Tmem41b, Tmem43, Tmem50b, Tmem51,
Tmem59, Tmem64, Tmem86a, Tmem87a, Tmem88, Tmem98, Tmpo, Tmt1b, Tmtc1, Tmtc3, Tmx3, Tnfaip1, Tnfaip2, Tnfaip3, Tnfaip6, Tnfaip8l3, Tnfrsf11b, Tnfrsf12a, Tnfrsf14, Tnfrsf1a, Tnfrsf1b, Tnfrsf21, Tnfsf12, Tnfsf13, Tnfsf9,
Tnip1, Tnip2, Tnpo1, Tnrc18, Tnrc6a, Tnrc6b, Tnrc6c, Tns3, Tob1, Togaram1, Tom1l2, Tomm20, Tomm5, Top1, Top3b, Topbp1, Topors, Tor1aip1, Tor1aip2, Tor4a, Tox4, Tp53bp1, Tp53bp2, Tp53i11, Tp53inp1,
Tp53rka, Tp53rkb, Tpbg, Tpcn1, Tpcn2, Tpd52, Tpgs2, Tpm4, Tpmt, Tpp1, Tpp2, Tppp, TPRGL, Tprn, Tra2a, Tra2b, Traf1, Traf2, Traf3, Traf4, Traf6, Trafd1, Trak2, Tram1, Trappc10,
TRBV29, Trdmt1, Trex1, Trib1, Trib2, Tril, Trim11, Trim2, Trim24, Trim25, Trim26, Trim27, Trim32, Trim33, Trim35, Trim37, Trim39, Trim41, Trim45, Trim47, Trim59, Trio, Trip4, Trip6, Trit1,
Trmt10a, Trmt10b, Trmt10c, Trmt1l, Trmt6, Trmt61a, Trmt9b, Trpc1, Trpm7, Trpv1, Trub2, Tsc1, Tsc22d2, Tsc22d4, Tsen15, Tsku, Tslig2, Tslp, Tsn, Tsnax, Tspan12, Tspan13, Tspan18, Tspan3, Tspan33,
Tspan6, Tspan7, Tspan9, Tspo, Tspyl1, Tspyl4, Tsr1, Tst, Tstd3, Tsx, Ttc13, Ttc23, Ttc33, Ttc38, Ttc7a, Ttc7b, Tti2, Ttpa, Ttpal, Ttyh3, Tubb5, Tubb6, Tubg1, Tubgcp2, Tubgcp6,
Tulp3, Tusc2, Tusc3, Tut1, Twnk, Twsg1, Txlng, Txndc11, Txndc15, Txndc16, Txndc5, Txnip, Tyk2, Tyms, Tysnd1, Tyw1, Tyw3, Tzmp1, U2af1, U2af1l4, U2surp, Uaca, Uba2, Uba6, Uba7,
Ubac1, Ubac2, Ubap1, Ubap2, Ubash3b, Ube2b, Ube2d1, Ube2d3, Ube2g1, Ube2g2, Ube2h, Ube2m, Ube2n, Ube2q2, Ube2v2, Ube3c, Ube4a, Ube4b, Ubl4a, Ubn1, Ubn2, Ubqln1, Ubqln2, Ubxn8, Uchl3,
Uchl5, Ucp2, Ufc1, Ufd1, Ugcg, Uggt1, Ugp2, Ugt2b34l1, Uhrf2, Uimc1, Ulk1, Ulk2, Unc119b, Unc93b1, Unk, Upf2, Upf3b, Upp1, Urad, Urb1, Urb2, Urgcp, Uri1, Uroc1, Urod,
Uros, Usf3, Usp1, Usp10, Usp12, Usp15, Usp2, Usp20, Usp24, Usp27x, Usp32, Usp36, Usp37, Usp38, Usp39, Usp42, Usp43, Usp46, Usp6nl, Usp8, Usp9x, Uspl1, Utp14a, Utp15, Utp25,
Utp3, Utp4, Utp6, Uxs1, Vac14, Vamp4, Vamp5, Vamp7, Vangl1, Vapb, Vars2, Vasp, Vav2, Vcf2, Vcpip1, Vdac2, Vegfa, Vegfb, Vegfc, Veph1, Vezf1, Vhl, Vipas39, Vipr1, Virma,
Vma12, Vmac, Vnn1, Vopp1, Vps13d, Vps26b, Vps33a, Vps37a, Vps37b, Vps41, Vps45, Vps9d1, Vsig10, Vwa8, Vwf, Wac, Wac-ps1, Washc3, Washc5, Wasl, Wbp1l, Wdfy1, Wdfy2, Wdfy3, Wdr12,
Wdr13, WDR20RT, Wdr24, Wdr26, Wdr3, Wdr33, Wdr37, Wdr43, Wdr44, Wdr45b, Wdr46, Wdr47, Wdr48, Wdr5b, Wdr70, Wdr74, Wdr75, Wdr82, Wdr89, Wdtc1, Wee1, Wfdc21, Wfdc3, Whamm, Whr1,
Wipf1, Wipi1, Wnk1, Wrn, Wrnip1, Wsb1, Wsb2, Wtap, Wwc1, Wwc2, Wwp1, Xbp1, Xcl1, Xiap, Xk, Xkr8, Xpnpep2, Xpnpep3, Xpo1, Xpot, Xrn1, Xrn2, Xtbd1, Xylt2, Yaf2,
Yars1, Yes1, Yif1a, Yipf1, Yipf2, Yju2b, Yrdc, Ythdc1, Ythdf1, Ythdf2, Ythdf3, Ywhab, Ywhah, Ywhaz, Zap70, Zbed3, Zbtb1, Zbtb10, Zbtb11, Zbtb17, Zbtb2, Zbtb20, Zbtb21, Zbtb24, Zbtb35,
Zbtb39, Zbtb4, Zbtb42, Zbtb43, Zbtb45, Zbtb48, Zbtb49, Zbtb5, Zbtb6, Zc3h10, Zc3h11a, Zc3h12a, Zc3h13, Zc3h14, Zc3h4, Zc3h6, Zc3h7a, Zc3h7b, Zc3h8, Zc3hc1, Zc4h2, Zcchc10, Zcchc24, Zcchc7, Zcchc8,
Zdhhc13, Zdhhc16, Zdhhc17, Zdhhc2, Zdhhc23, Zdhhc4, Zdhhc6, Zdhhc7, Zdhhc9, Zeb2, Zfand2a, Zfand5, Zfas1, Zfhx3, Zfhx4, ZFP114, ZFP133-PS, Zfp143, Zfp148, Zfp180, Zfp189, Zfp207, Zfp212, Zfp213, Zfp217,
Zfp219, Zfp236, Zfp266, Zfp267, Zfp27, Zfp275, Zfp280c, Zfp280d, Zfp281, Zfp292, Zfp317, Zfp324, Zfp330, Zfp335, Zfp347, Zfp358, Zfp367, Zfp36l1, Zfp36l2, Zfp384, Zfp385a, Zfp395, Zfp407, Zfp410, Zfp414,
Zfp420, Zfp422, Zfp426, Zfp445, Zfp455, Zfp455l1, Zfp457, Zfp496, Zfp513, Zfp518a, Zfp523, Zfp524, Zfp532, Zfp57, Zfp592, Zfp593, Zfp598, Zfp608, Zfp609, Zfp612, Zfp619, Zfp62, Zfp622, Zfp639, Zfp644,
Zfp654, Zfp655, Zfp664, Zfp672, Zfp697, Zfp703, Zfp704, Zfp706, Zfp729, ZFP740, Zfp746, Zfp764l1, Zfp770, Zfp780b, Zfp787, Zfp788, Zfp830, Zfp84, Zfp867, Zfp869, Zfp874b, Zfp878, Zfp950l1, Zfr, Zftraf1,
Zfx, Zfyve16, Zfyve21, Zfyve26, Zfyve27, Zhx1, Zhx2, Zkscan1, Zkscan3, Zmat1, Zmat3, ZMIZ1OS1, Zmpste24, Zmym1, Zmym2, Zmym4, Zmym5, Zmym6, ZNF182, ZNF32, ZNF35, ZNF436, ZNF638, Znf865, Znhit6,
Znrf1, Znrf2, Zpr1, Zscan21, Zscan26, Zswim4, Zswim6, Zup1, Zxdb, Zxdc, Zyg11b, Zyx, Zzz3

Set: 3hr cycloheximide
